Organism: Homo sapiens
Source: Enrichr library L1000 Kinase and GPCR Perturbations
Set type: genes differentially expressed after knockdown, knockout, mutation or overexpression of the named gene
Resource: https://clue.io/

Up-regulated or higher (300):
IP6K1, TNFRSF21, EMX1, CCDC40, LFNG, CCDC30, SMURF1, GIPR, DOCK9, HPCAL4, CLTC, ERBB3, RGS9, PEX16, ADCYAP1R1, MGAT3, SIL1, ADAMTSL4, GFRA2, KCNG2, TTTY2, SLC2A4, NCOR2, RXFP3, CPVL,
MYO7B, H3-4, RASAL2, PDE6A, CDH20, BAIAP2, BCL2L10, SUGP1, GARNL3, GLRA1, MAP6D1, AP4E1, PHF24, EFCAB6, IGH, LINC02249, MAPKAPK3, VSX1, NFKB2, CHTOP, ALPI, AKAP4, ITPK1, C2orf42, NPHS1,
IFNA2, DGKE, JPH3, OR3A2, IRS4, ZFHX2, BSN, RGS11, RRP8, SLC25A42, ZBTB7A, MAP1A, B4GALNT1, HNF1A, AKAP13, POU3F3, LZTS1, LOC80054, PNLIPRP2, PCDHA5, JAK3, CACNA1I, NR1I2, CD226, FABP2,
FOXD2, FASLG, PGAM2, IKZF4, HIVEP2, SIGLEC8, THRA, OTUD7B, TLE6, LOC254896, BRSK2, MGAT5, SMR3A, ZBP1, MROH9, KCNJ4, KIF5C, BAZ2B, RNF8, TRPC5, KCNC1, SAFB2, RAB9BP1, GPT, ELL,
FOXC2, HRC, ZZEF1, CIITA, OR7A17, MADD, GRIK4, LOC79999, GPR25, PPP2R5B, TUBA8, MYH7B, VCX2, KIF24, PRDM8, IL23A, TAOK2, FSTL4, CCDC92, BTNL3, SP3P, MAST2, ESS2, SPEF1, CAMK2B,
EIF2B5, NPY4R, IGHA1, RBMXL2, H2BC14, NEUROG3, ATG4B, ITGB3, KRT3, HTR1D, FGF8, POLR2A, CACNA1E, ULBP1, CPLANE2, NPHP1, S1PR2, GPR135, TCF15, CCDC134, SIM2, ASMTL-AS1, TREH, CDK5R2, HCRTR1,
ZNF771, MCOLN1, FARP2, APC2, VENTXP1, AGBL3, CYP46A1, PYGO1, BRD7P3, CABP5, PRKN, NR5A1, FAS, CSNK1E, RARA, INTS3, YIPF1, CNNM1, SLC9A3, SCIN, ABHD4, PCDH1, KIDINS220, PHYHIP, CT62,
H2AC15, TRIM17, SLC26A1, LTB4R2, ARID4B, PTGS2, NIN, PDX1, CNOT4, ANKRD40CL, PCYT1B, PDIA2, GIGYF2, SIRT4, MYO7A, PHAF1, KCNJ6, SEZ6L, LRIT1, BTN2A2, DISC1, IKBKE, TRAPPC9, USP29, CARD14,
CRH, FZR1, ADRA2C, KRT31, TMEM156, MEF2D, ANKS1B, ZNF358, STK25, ZCCHC14, CMA1, PHF3, EDN2, PAPPA2, POU6F1, RAP1GAP, CYP2R1, RNF40, WIF1, MAST1, DCLK2, CHRNE, STK4, IL1RAPL1, NTN3,
MAL, NPPA, SART1, PPARD, EBF2, JMJD6, CACNA1B, DTNB, CRHR1, LARGE1, GRK1, TRAV8-3, DRD3, CBARP, XCR1, RECQL5, RUNX2, KDM4D, EXTL1, SSH1, ERC2-IT1, TLX2, KLF17P1, NEU2, AANAT,
LRCH4, IST1, SRC, PDZD7, HSPA1A, VDR, EVX1, PRM2, PSMD4, TTC38, RRS1, ADAMTS8, CCT8L2, PUM1, CHRD, DRD4, ARID1A, CRYBA1, HDLBP, AGAP2, FBXO24, ABHD8, FAT1, GDF2, TCF25,
GLP2R, CDK5R1, ATP8B3, ZIC4, OSGIN2, POU3F4, PKD2L2, CYP2W1, TFIP11, GRIN2C, KRT33A, CEP152, LINC01565, GNAT1, H2BC11, C1orf35, PRDM16, GPR162, ENTPD2, MPIG6B, ADCY10, H2AC4, KCNE1, LY6G6E, REEP2

Down-regulated or lower (300):
ABCD4, ABHD5, ADGRG3, AIMP1, AK2, AMOT, ANGPT4, AOC2, AOC4P, AP4S1, ARHGAP22, ATF7, ATG10, ATG5, ATP5F1C, AVPR1B, B3GNT4, BCAP29, BICDL1, BIRC5, BLTP1, BLVRA, BTF3, BTRC, C10orf95,
C1orf159, C3orf36, CARF, CCDC33, CCKAR, CCZ1, CDADC1, CDC42, CFAP70, CGGBP1, CHAT, CHRNB3, CNOT3, CNR2, COL6A1, COPS2, CPN1, CREB3, CROCC, CTNNAL1, CUL4B, CYCS, DCAF15, DCAF4, DCUN1D4,
DENND1B, DERA, DHODH, DMC1, DTX2P1-UPK3BP1-PMS2P11, E2F4, EEF2KMT, EIF2S1, EIF4EBP2, EIF5, ELAC1, ELK4, ELOVL6, EMILIN2, ENTPD7, EPHA1, ERC1, ERCC4, EXOG, F2RL2, FAM76A, FAM86C1P, FCAR, FCN2, FGF16,
FOXE3, FOXJ2, FRMD8, FSHR, GABRA4, GATA2, GDAP2, GEMIN8, GOLGA2P5, GOLT1B, GP2, GPR75, H4C4, H6PD, HBS1L, HCG4B, HECW1, HNRNPK, HOXD9, HPF1, HUS1, IAPP, IFNA21, IKZF2, IL19,
IL9, IMPG2, INPP5E, INSL3, INSL6, ITGAE, JPT2, KCNA1, KRT84, KRTAP5-9, KSR1, L2HGDH, LENEP, LINC01558, LMF2, LOC100128640, LOC100129648, LOC100130331, LOC100131825, LOC100507164, LOC441204, LOC441601, LPAL2, LPCAT3, LYL1,
MCM3AP, MED31, MFAP3, MIIP, MIR600HG, MLLT10, MMP27, MRPL20, MRPL52, MTAP, MTFR1, MTNR1A, MUC8, MXD3, MYCNOS, NCAPH2, NDUFB6, NENF, NOCT, NPAP1, NPM1, NR2F6, NR6A1, NRL, NSDHL,
NTSR1, OCLM, OGFOD1, OR2H1, OR7E156P, OR7E24, OSBPL10, OSBPL7, P2RX2, P2RY4, PACC1, PARP16, PCDHGA3, PCDHGA9, PCIF1, PCNA, PDLIM7, PDPR, PIGN, PKMYT1, PKNOX1, PML, POLD1, POLDIP3, POLI,
PPP2R5A, PRAMEF11, PRAMEF12, PREX2, PRO2012, PRPF31, PRSS53, PSG7, PSMD5, PSME1, PTK2, PTPN9, RAB28, RAD51, RAD51B, RASGRP2, RBFA, RER1, RHO, RMND5B, RNASEH2B, RNASEL, RNF2, RNF31, RPGRIP1,
RPL13, RPL15, RPL23A, RPL24, RPL27, RPL30, RPL32, RPL34, RPL37, RPL41, RPL7A, RPL9, RPLP2, RPS10, RPS12, RPS13, RPS14P3, RPS15A, RPS16, RPS18, RPS19, RPS20, RPS24, RPS29, RPS3A,
RPS4X, RPS6, RPSA, RSPH6A, RUVBL1, RWDD3, S100A13, S100A6, SCAI, SCN8A, SERPINB10, SGCB, SIVA1, SLC19A4P, SLC22A14, SLC22A2, SLC25A16, SLC25A17, SLC2A9, SLC30A4, SLC4A5, SLC7A2, SMAD4, SMAD5-AS1, SMARCD1,
SMG6, SMIM8, SMYD5, SNHG20, SPACA1, SPIDR, SPTA1, SSX7, ST20, ST7L, STRN3, STXBP2, SYPL1, TAAR3P, TAFAZZIN, TAS2R14, TBX10, TFDP3, TMEM165, TMEM209, TMSB10, TOP3A, TOP3B, TPT1, TRAIP,
TRDMT1, TRHR, TRIM14, TTC21B, TTC27, TXNDC9, UBA6, UBE2D1, UPK2, URB1, VPS13D, VPS53, WNT16, WNT8B, WSCD2, YWHAE, ZBTB1, ZMYM6, ZNF132, ZNF253, ZNF44, ZNF493, ZNF510, ZNF518A, ZNF550

Gene list: STK33 knockdown 96h HT29
